# zoxazolamine

Organism: Homo sapiens
Source: DSigDB
Evidence: expression signature from Connectivity Map microarrays

Down in HL60 cells (6):
VAMP3, WDR1, NXT2, SERPINB10, LMAN1, CDV3

Up in MCF7 cells (2):
- CYP1A1 (cytochrome P450 family 1 subfamily A member 1)
- CYP1B1 (cytochrome P450 family 1 subfamily B member 1)
